Organism: Homo sapiens
Source: Enrichr library Sciplex Drug Perturbation Signatures 2025
Set type: genes differentially expressed after treatment with a drug or compound
Resource: https://jaspar.elixir.no/

Up-regulated or higher (497):
AAGAB, AAK1, AARS1, ABCC3, ABHD17C, ABHD2, ABTB2, ACTG1, ACTN4, ACVR1, ADAR, ADCY5, AGR2, AKAP8L, AKAP9, ALCAM, ALG3, AMBRA1, ANK3, ANKRD11, ANXA11, AP4E1, APOLD1, ARF6, ARHGAP12,
ARHGAP32, ARHGAP35, ASXL2, ATAD2, ATOSA, ATP13A3, ATP2A2, ATP2A3, ATP2B1, ATP5MJ, ATP6V0D1, ATP6V1G1, ATP8B1, ATP9B, ATRN, ATRNL1, ATRX, ATXN1, ATXN7, AUP1, B3GLCT, BABAM2, BAZ2B, BBX, BCAS1,
BCAS3, BCAS4, BIRC5, BLVRB, BMAL2, BPTF, BRD2, BRI3BP, BRIP1, CA2, CACYBP, CALR, CAPN8, CAPNS1, CBFA2T2, CBR4, CBX5, CCDC148, CCDC170, CCDC83, CCND1, CCSER2, CD24, CD63, CDK2AP2,
CDK5RAP2, CELSR2, CENPB, CENPU, CEPT1, CERS2, CERS6, CFAP97D1, CHD4, CIZ1, CLDN3, CLDN7, CLSTN2, CLU, CMYA5, CNNM2, COA1, COBLL1, COG7, COL12A1, COPG2, COX4I1, CPSF2, CREB3L4, CRYBG1,
CSDE1, CST3, CTSD, CUEDC1, CUX1, CXXC5, CYRIB, DAND5, DDX42, DEK, DEPTOR, DHCR24, DHCR7, DNAJB12, DNASE2, DNM3, DNMBP, DNPEP, DOCK1, DPEP2, DPP8, DSCAM, DST, DUSP16, ECHDC2,
ECI1, EEF1A1, EEIG2, EFCAB14, EGLN1, EIF2AK2, EIF2AK3, EIF4G1, ELOVL6, EMC3, EMCN, EMSY, ENPP1, ENSA, ERBB4, ERGIC1, ERMP1, ERP29, ESR1, EVL, EXOC2, FANCC, FEZ2, FGF13, FKBP8,
FNDC3A, FOXA1, FOXO3, FOXP1, FOXRED2, FRS2, FRYL, FTH1, FUT8, GAB2, GAPDH, GATA3, GDE1, GDI2, GINM1, GKAP1, GLCCI1, GLRA3, GNA14, GNAI2, GOLGA3, GOLGA4, GOLGB1, GPATCH2, GPHN,
GPR137C, H1-0, H1-10, H1-3, H2AC6, H2AZ2, H2BC8, H3-3B, H3C4, HACL2, HDGF, HDLBP, HELZ2, HERC2, HIPK2, HLA-A, HLCS, HMCN1, HMGN1, HRNR, HSP90AA1, HSPA5, IDS, IFI27, IFI6,
IFITM3, IGF2R, IMMT, INIP, IRF2BPL, ITGB5, ITPK1, ITPR2, ITSN1, JAK2, KAT6B, KAZN, KCMF1, KDELR1, KIAA1217, KIAA1328, KLHL36, KMT2C, KMT5B, KSR2, KTN1, L2HGDH, LAMP2, LARP4, LGALS3BP,
LIN54, LMAN1, LONRF2, LRMDA, LRP10, LRP11, LRRC58, LSM14B, LUC7L3, LY6E, LYPD6, MACC1, MALRD1, MAN2A1, MAP3K11, MAPK14, MAPK3, MARCHF7, MAVS, MAZ, MBNL1, MBOAT7, MBTPS1, MCM4, MDK,
MDM4, MED13, MED13L, MIPOL1, MKI67, MLPH, MPP2, MSI2, MVD, MXD4, MYO1D, MYO9A, MYOF, NAALADL2, NAV1, NBPF1, NCAM2, NDUFB9, NECTIN2, NFE2L1, NFE2L2, NFIB, NHERF1, NOS1AP, NPAS3,
NPDC1, NR2F2, NRDC, NRP1, NSD3, NT5C2, NUCB2, NUSAP1, OGA, PANK3, PAPSS2, PARD6B, PARP14, PARP4, PBX1, PCED1B, PCLO, PCM1, PCYOX1, PDE8A, PDIA4, PEAK1, PGR, PGRMC1, PHACTR4,
PHF20, PHF3, PHKB, PHPT1, PIP5K1A, PKIB, PKM, PKN1, PLEC, PLEKHA6, PLIN3, PLXDC2, POGZ, POLA1, POLE2, POTEF, PPIA, PPIP5K2, PPP1CC, PREX1, PRKAR1A, PRKCSH, PRPF38B, PRR11, PRSS23,
PSMB1, PSMB7, PSME4, PTGR1, PTK2, PTMS, PTPRN2, PTTG1IP, RAB11FIP1, RAB14, RAB1B, RAB25, RAB31, RAB3D, RAB3GAP1, RABGAP1L, RAD51C, RALA, RALGAPA2, RANBP10, RANBP9, RBBP5, RBM19, RBM47, REEP5,
REPS1, RHOBTB3, RNASE1, RNF139, RNF213, RNF43, ROCK1, RPL11, RPL15, RPL27A, RPL39, RPL4, RPLP0, RPS20, RPS6KA3, RPS6KA5, RUNX1, S100A11, S100A14, S100PBP, SAMD12, SAPCD2, SCAF11, SCD, SDC4,
SDK1, SDK2, SEC61A1, SECISBP2L, SEPTIN9, SERF2, SET, SFXN5, SGCG, SH3GLB2, SHANK2, SHTN1, SLC25A24, SLC25A29, SLC2A10, SLC2A4RG, SLC38A1, SLC38A2, SLC39A9, SLC3A2, SLC6A14, SLC6A4, SLC7A2, SMG1, SMIM14,
SNRPB, SNTB2, SON, SOX12, SPATS2L, SPDEF, SPTBN1, SQLE, SREBF2, SREK1, STARD10, STARD13, STAU2, STC1, STC2, STRBP, SULT2B1, SYNE2, SYNJ2BP, SYNPO2, SYPL1, SYT1, SYTL2, TAF7, TAF8,
TARS2, TBC1D9, TENT5A, TFF1, TFF3, THSD4, TIAM1, TIMP2, TM7SF2, TMBIM6, TMEM106B, TMEM135, TMEM150C, TMEM184C, TMPO, TMSB4X, TNFRSF12A, TNRC6C, TOB1, TPD52L1, TPX2, TRIM25, TRIM56, TRMT112, TRPM7,
TSG101, TSLIG1, TSPAN13, TTC39A, TUBA1B, TUBB, TUBD1, TXNIP, UBL4A, UBP1, UBTF, UGCG, UGDH, UNC13B, USF3, USP22, USP8, UST, VAMP8, VEZT, VIRMA, VPS72, VPS9D1, VWA8, WASF2,
WASL, WDHD1, WDR20, WDR45B, WIPI1, WWC3, WWOX, XBP1, XIAP, YIPF4, YTHDF3, YWHAB, YY1, ZFHX3, ZFYVE1, ZKSCAN1, ZNF148, ZNF280D, ZNF623, ZNF703, ZNF791, ZNF804B

Down-regulated or lower (500):
DCLK1, TRIM44, LARP4B, RBMS1, LARP1B, ANXA2, CCDC47, STYXL1, SCFD2, UBR5, PPP1R21, WWTR1, SMARCC1, HNRNPAB, PTGES3, GPRC5A, CFDP1, GNAQ, ICA1, FOXK1, BCR, DAAM1, RPS24, SELENOS, TNPO1,
BTBD9, MMAB, NUDCD1, PUM1, ALMS1, SLC25A25, PPM1G, NCOA3, INPP4B, STX6, UGGT2, EHBP1, ARID4B, PPP1R13B, RPL13A, ATXN7L1, NDUFAF2, RNFT1, DNAJB1, KDM3B, EML4, NRCAM, RPL28, ZDHHC20, WDR70,
RERE, MICU2, WWC1, RPS13, PIAS1, IL4R, CPSF6, KRT19, APPBP2, EPB41, MYH14, KPNA4, PRPF3, RTF1, ENOSF1, PPIB, FBXW7, SEC31A, RPS6, SYAP1, FOXO1, CARM1, SNX6, FGF12, RFWD3,
NAA25, SIK3, YWHAZ, SLC38A10, TRIM33, EAPP, NLN, RSF1, MECP2, BCL2, HDAC8, CBL, HERC1, EXOC4, ZRANB3, PAWR, GRHL2, NFAT5, CUL1, DAD1, NHP2, FZR1, ZDHHC17, RANGAP1, ENTREP1,
SEMA3C, TRA2A, NTN1, MTSS1, ZCCHC7, MGAT5, NUP205, CA4, COX6C, PKN2, CDK17, CLASP1, JMJD1C, RTN3, SUCO, BMP7, N4BP3, MRTFB, DDOST, GIT2, DLGAP3, SCUBE2, NHS, NIBAN2, BICDL1,
RRBP1, ZSWIM6, NUDCD3, C1QBP, WIPF1, WEE1, P3H4, SEPTIN7, RIPOR3, HECTD4, BDP1, UBE2E1, PRKCI, DIP2B, SH3D19, SRGAP1, ZC3H3, MAST4, DNAJB6, FRMD5, ZNF718, GSE1, CMIP, TMEM178B, RALY,
PPFIA1, AGO3, RILPL1, WDR73, GATAD2A, PATJ, MRPL13, TMEM131, MRTFA, PRICKLE2, USP14, EEF1D, TYW1, ZNF217, OFD1, CTNND2, MLLT3, PITPNB, ELP2, TIMP3, AMZ1, MAN1A2, EIF3H, SIPA1L1, UNC45A,
RPL37, MEGF9, DDX50, ENO1, VCL, TAC4, EMP2, ASAP1, MAML3, AOPEP, EPB41L2, XPR1, MSL2, CENPP, SIL1, FTO, TRIM37, RHEB, LURAP1L, MIDEAS, SFXN1, TCF7L2, MDM2, SLC24A3, RPS5,
DDX56, FMN1, UBE2E2, GREB1L, DENR, TSC2, PUS7, LRIG1, KRT80, KIAA1671, ADGRV1, DNAJC1, ENOX2, ZFAND3, DDX46, TNPO3, FZD6, PNPT1, CPA6, RHPN2, SULF2, RPS15, GLYR1, PITPNC1, PRPF6,
ERBIN, TRAPPC9, CNOT6, PJA2, TCF12, SMYD3, HLA-E, GNGT1, SREBF1, DNAJB14, SRPK1, ABCC5, MBTD1, KDM5B, RREB1, RPL19, APRT, MON2, ZSWIM5, PAICS, RANBP17, ZER1, CELF1, NOLC1, COMMD10,
SOS1, NCOR2, RCOR1, PPP6R2, TOPBP1, CLIC4, LYPD6B, JPT1, FAF1, LRCH1, ARL15, NUP155, NR4A1, RBM14-RBM4, RPS18, GTF2I, MAGED2, ZNF75D, RMND1, VMP1, AZIN1, PDXK, NOL4L, PKD1, SS18L1,
HS6ST3, NHSL1, RYBP, FBXL18, NCOA2, LAPTM4A, KIF21A, SACK1B, GNA12, SMURF1, UBE4B, CMSS1, HSPB1, STK39, MYO1E, TMEM65, ATL2, RPS17, RAPGEF1, MREG, NUP98, RTF2, PACS1, LRPPRC, ZFP64,
HUWE1, UVRAG, COL18A1, TRPS1, SGMS1, SCAI, SLC20A2, ACLY, ZSCAN5A, PRRC2B, PRRC2C, MARK3, PTGES2, ABHD3, PCDH7, NOP58, AK1, CCNY, ZMYM2, NF1, CHLSN, TRERF1, PICALM, EPS15L1, SEPTIN6,
DLG1, FARS2, WNK1, ANAPC5, RPL38, PSEN1, FAM193B, FBXO11, UBE2D2, PTBP3, ANKRD27, PPM1D, PARD3, SATB2, USP54, ATG7, DSTN, SCD5, ADAMTS19, CD9, PARP6, LOC102724023, THOC1, SOX4, LRP1B,
VTI1A, GFRA1, SPIDR, MYH9, DDB2, RAB22A, TFDP2, IRS1, SND1, TET2, RPL32, CAMSAP2, ASAP2, DLG5, MED12, LPP, GPC6, FBXW11, MIS18BP1, IGF1R, TPI1, PDZRN3, LGALS12, NCKAP1, RABGAP1,
WWP1, LSR, NRIP1, ALG8, ATP9A, PBRM1, ARID1B, ANKS1A, SLC39A11, TPM4, PRKAR1B, AREG, CALCR, ITCH, NOTCH3, DLC1, TNRC18, KIF13A, MDN1, RSU1, CCSER1, PRKAG1, ELOF1, TGFB2, RPS6KB1,
RPS21, B4GALT1, MAP3K2, THRB, UBAP2, ACIN1, TBC1D16, RNF168, RPLP1, ACER3, RPRD2, ADISSP, RPL12, HNRNPH1, JUP, SMC4, DOCK6, PPP1R12A, RFC3, NEBL, SETDB1, PBX3, RPL7A, TMPRSS4, TIAL1,
RPL35, CDC42SE2, VAV2, CCDC137, LDLRAD4, EXOC6B, SSH2, MROH1, RPS14, RPS12, EWSR1, APBB2, DYNC1H1, GSPT1, RPS2, ATF7IP2, MRPS21, HM13, DOCK5, SLC4A7, ABCC1, SMG5, CHD6, SIPA1L3, RSL24D1,
IGFBP5, DENND6A, XPO1, COL4A5, CRLF3, LRRFIP2, PPP2R5E, IGFBP4, CADPS2, CLOCK, SRSF1, SLC39A6, MAGI3, NIPSNAP1, UBL3, KPNA1, TJP1, HNRNPC, GALNT10, PMEPA1, GRAMD1A, CNKSR3, HIF1A, RRP7A, GNPDA1,
ADAM10, SELENOI, SLC25A2, CRTC1, SFPQ, ADIPOR2, DSPP, S100A10, ARSG, CEP350, SPSB1, EIF4G3, TBL1X, DIAPH2, RBM25, CADM1, DCDC2, SLC12A9, STAT1, CIP2A, TANC2, PCYT1A, AHCY, NMT1, GRTP1

Gene list: MCF7 AVAGACESTAT 10UM 24H
